Genes Up-Regulated In OPCs Of zQ175DN Vs WT PMID32681824
Homo sapiens, Enrichr library HDSigDB Human 2021

Study: PMID:32681824
Set type: gene signatures collected for Huntington's disease research
Resource: https://www.hdinhd.org/

Genes (49):
- ANK3 (ankyrin 3)
- ARID1B (AT-rich interaction domain 1B)
- AUTS2 (activator of transcription and developmental regulator AUTS2)
- CACNA1C (calcium voltage-gated channel subunit alpha1 C)
- CALN1 (calneuron 1)
- CNTNAP2 (contactin associated protein 2)
- CSMD2 (CUB and Sushi multiple domains 2)
- DAB1 (DAB adaptor protein 1)
- DNAAF9 (dynein axonemal assembly factor 9)
- DNM2 (dynamin 2)
- DNM3 (dynamin 3)
- EPHA6 (EPH receptor A6)
- ERC2 (ELKS/RAB6-interacting/CAST family member 2)
- FRMD5 (FERM domain containing 5)
- FRMPD4 (FERM and PDZ domain containing 4)
- GABRB3 (gamma-aminobutyric acid type A receptor subunit beta3)
- GALNTL6 (polypeptide N-acetylgalactosaminyltransferase like 6)
- GRIN2B (glutamate ionotropic receptor NMDA type subunit 2B)
- GRIP1 (glutamate receptor interacting protein 1)
- GRM7 (glutamate metabotropic receptor 7)
- HS6ST3 (heparan sulfate 6-O-sulfotransferase 3)
- KCND3 (potassium voltage-gated channel subfamily D member 3)
- KCNIP4 (potassium voltage-gated channel interacting protein 4)
- KCNQ5 (potassium voltage-gated channel subfamily Q member 5)
- KIRREL3 (kirre like nephrin family adhesion molecule 3)
- LINGO2 (leucine rich repeat and Ig domain containing 2)
- LRRTM4 (leucine rich repeat transmembrane neuronal 4)
- MBP (myelin basic protein)
- MEIS2 (Meis homeobox 2)
- MPPED2 (metallophosphoesterase domain containing 2)
- MT-ATP6 (mitochondrially encoded ATP synthase 6)
- MT-CO2 (mitochondrially encoded cytochrome c oxidase II)
- MYT1L (myelin transcription factor 1 like)
- NAV2 (neuron navigator 2)
- NKAIN2 (sodium/potassium transporting ATPase interacting 2)
- NRG1 (neuregulin 1)
- NTM (neurotrimin)
- PHACTR1 (phosphatase and actin regulator 1)
- PTPRD (protein tyrosine phosphatase receptor type D)
- RBFOX1 (RNA binding fox-1 homolog 1)
- ROBO1 (roundabout guidance receptor 1)
- ROBO2 (roundabout guidance receptor 2)
- RYR2 (ryanodine receptor 2)
- RYR3 (ryanodine receptor 3)
- SLC24A2 (solute carrier family 24 member 2)
- SLIT3 (slit guidance ligand 3)
- SYT1 (synaptotagmin 1)
- TENM2 (teneurin transmembrane protein 2)
- TSHZ2 (teashirt zinc finger homeobox 2)
